Organism: Homo sapiens
Source: Enrichr library LINCS L1000 Chem Pert
Set type: genes differentially expressed after treatment with a drug or compound
Resource: https://clue.io/

Up-regulated or higher (81):
- ABCA5 (ATP binding cassette subfamily A member 5)
- ABCA6 (ATP binding cassette subfamily A member 6)
- ABHD6 (abhydrolase domain containing 6, acylglycerol lipase)
- ABL1 (ABL proto-oncogene 1, non-receptor tyrosine kinase)
- ACSF2 (acyl-CoA synthetase family member 2)
- ACTL7A (actin like 7A)
- ADAMTS8 (ADAM metallopeptidase with thrombospondin type 1 motif 8)
- ALG8 (ALG8 alpha-1,3-glucosyltransferase)
- ARF6 (ARF GTPase 6)
- ARHGAP19 (Rho GTPase activating protein 19)
- ARHGDIA (Rho GDP dissociation inhibitor alpha)
- ATF5 (activating transcription factor 5)
- ATP6V0A1 (ATPase H+ transporting V0 subunit a1)
- ATXN10 (ataxin 10)
- BATF (basic leucine zipper ATF-like transcription factor)
- CBFA2T2 (CBFA2/RUNX1 partner transcriptional co-repressor 2)
- CDC20 (cell division cycle 20)
- CEP104 (centrosomal protein 104)
- CETN3 (centrin 3)
- CFAP45 (cilia and flagella associated protein 45)
- CHCHD7 (coiled-coil-helix-coiled-coil-helix domain containing 7)
- CHRDL1 (chordin like 1)
- CLCNKB (chloride voltage-gated channel Kb)
- COCH (cochlin)
- DICER1 (dicer 1, ribonuclease III)
- DLGAP4 (DLG associated protein 4)
- DOCK6 (dedicator of cytokinesis 6)
- DPYSL4 (dihydropyrimidinase like 4)
- ETS1 (ETS proto-oncogene 1, transcription factor)
- FOXC2 (forkhead box C2)
- GABPB1 (GA binding protein transcription factor subunit beta 1)
- GMFB (glia maturation factor beta)
- GNL3L (G protein nucleolar 3 like)
- HMOX1 (heme oxygenase 1)
- HNF4A (hepatocyte nuclear factor 4 alpha)
- HSPA1L (heat shock protein family A (Hsp70) member 1 like)
- HUNK (hormonally up-regulated Neu-associated kinase)
- HUS1 (HUS1 checkpoint clamp component)
- IFNGR1 (interferon gamma receptor 1)
- IL16 (interleukin 16)
- IMPG1 (interphotoreceptor matrix proteoglycan 1)
- ITGA2B (integrin subunit alpha 2b)
- ITGA4 (integrin subunit alpha 4)
- ITGA7 (integrin subunit alpha 7)
- ITGB2 (integrin subunit beta 2)
- KBTBD11 (kelch repeat and BTB domain containing 11)
- KERA (keratocan)
- KRT31 (keratin 31)
- LAX1 (lymphocyte transmembrane adaptor 1)
- LHCGR (luteinizing hormone/choriogonadotropin receptor)
- LMO4 (LIM domain only 4)
- MAB21L1 (mab-21 like 1)
- MDN1 (midasin AAA ATPase 1)
- NAXD (NAD(P)HX dehydratase)
- NOS2 (nitric oxide synthase 2)
- NOTCH1 (notch receptor 1)
- NPRL3 (NPR3 like, GATOR1 complex subunit)
- NQO2 (N-ribosyldihydronicotinamide:quinone dehydrogenase 2)
- NRIP3 (nuclear receptor interacting protein 3)
- NRXN2 (neurexin 2)
- NVL (nuclear VCP like)
- OGT (O-linked N-acetylglucosamine (GlcNAc) transferase)
- PIH1D1 (PIH1 domain containing 1)
- PLXNB2 (plexin B2)
- PNP (purine nucleoside phosphorylase)
- PRDM2 (PR/SET domain 2)
- REEP5 (receptor accessory protein 5)
- RIMS2 (regulating synaptic membrane exocytosis 2)
- RTN3 (reticulon 3)
- SH3BP5 (SH3 domain binding protein 5)
- SOS2 (SOS Ras/Rho guanine nucleotide exchange factor 2)
- TAPBPL (TAP binding protein like)
- TJAP1 (tight junction associated protein 1)
- ULK2 (unc-51 like autophagy activating kinase 2)
- USP6NL (USP6 N-terminal like)
- VCAM1 (vascular cell adhesion molecule 1)
- VCL (vinculin)
- VIPAS39 (VPS33B interacting protein, apical-basolateral polarity regulator, spe-39 homolog)
- XBP1 (X-box binding protein 1)
- ZCCHC24 (zinc finger CCHC-type containing 24)
- ZKSCAN5 (zinc finger with KRAB and SCAN domains 5)

Down-regulated or lower (100):
- ABCC6 (ATP binding cassette subfamily C member 6)
- ABCG1 (ATP binding cassette subfamily G member 1)
- ACAP1 (ArfGAP with coiled-coil, ankyrin repeat and PH domains 1)
- ACOX1 (acyl-CoA oxidase 1)
- ADAM28 (ADAM metallopeptidase domain 28)
- ADAMTS9 (ADAM metallopeptidase with thrombospondin type 1 motif 9)
- ADCY1 (adenylate cyclase 1)
- ADCY2 (adenylate cyclase 2)
- ADGRB1 (adhesion G protein-coupled receptor B1)
- ADM (adrenomedullin)
- AKAP13 (A-kinase anchoring protein 13)
- ALDH6A1 (aldehyde dehydrogenase 6 family member A1)
- ALOXE3 (arachidonate epidermal lipoxygenase 3)
- ANK2 (ankyrin 2)
- AOAH (acyloxyacyl hydrolase)
- APBB2 (amyloid beta precursor protein binding family B member 2)
- ARTN (artemin)
- BABAM2 (BRISC and BRCA1 A complex member 2)
- BAHD1 (bromo adjacent homology domain containing 1)
- BCL10 (BCL10 immune signaling adaptor)
- BECN1 (beclin 1)
- BLK (BLK proto-oncogene, Src family tyrosine kinase)
- BMP1 (bone morphogenetic protein 1)
- BTK (Bruton tyrosine kinase)
- BZW1 (basic leucine zipper and W2 domains 1)
- CALM1 (calmodulin 1)
- CALR (calreticulin)
- CASP2 (caspase 2)
- CASP3 (caspase 3)
- CCL5 (C-C motif chemokine ligand 5)
- CD55 (CD55 molecule (Cromer blood group))
- CDC42EP1 (CDC42 effector protein 1)
- CDK1 (cyclin dependent kinase 1)
- CES3 (carboxylesterase 3)
- CHD7 (chromodomain helicase DNA binding protein 7)
- CHL1 (cell adhesion molecule L1 like)
- CLDN11 (claudin 11)
- COL8A1 (collagen type VIII alpha 1 chain)
- COLGALT2 (collagen beta(1-O)galactosyltransferase 2)
- CTNND1 (catenin delta 1)
- CXCR4 (C-X-C motif chemokine receptor 4)
- DAAM2 (dishevelled associated activator of morphogenesis 2)
- DNAH17 (dynein axonemal heavy chain 17)
- DPYD (dihydropyrimidine dehydrogenase)
- DUSP3 (dual specificity phosphatase 3)
- DYNLL1 (dynein light chain LC8-type 1)
- EBF2 (EBF transcription factor 2)
- EHMT1 (euchromatic histone lysine methyltransferase 1)
- EMC9 (ER membrane protein complex subunit 9)
- EPOR (erythropoietin receptor)
- EPS8 (EGFR pathway substrate 8, signaling adaptor)
- ERG (ETS transcription factor ERG)
- FEV (FEV transcription factor, ETS family member)
- FMO2 (flavin containing dimethylaniline monoxygenase 2)
- FRZB (frizzled related protein)
- FST (follistatin)
- GHRHR (growth hormone releasing hormone receptor)
- GNAS (GNAS complex locus)
- GNPDA1 (glucosamine-6-phosphate deaminase 1)
- GRN (granulin precursor)
- H4C4 (H4 clustered histone 4)
- HADHB (hydroxyacyl-CoA dehydrogenase trifunctional multienzyme complex subunit beta)
- HARS1 (histidyl-tRNA synthetase 1)
- HGFAC (HGF activator)
- HK1 (hexokinase 1)
- HMGCS1 (3-hydroxy-3-methylglutaryl-CoA synthase 1)
- HSD17B12 (hydroxysteroid 17-beta dehydrogenase 12)
- IL1B (interleukin 1 beta)
- INPP1 (inositol polyphosphate-1-phosphatase)
- KHDC4 (KH domain containing 4, pre-mRNA splicing factor)
- KRT12 (keratin 12)
- LAGE3 (L antigen family member 3)
- LAMA3 (laminin subunit alpha 3)
- LINC01558 (long intergenic non-protein coding RNA 1558)
- LSR (lipolysis stimulated lipoprotein receptor)
- MAPKBP1 (mitogen-activated protein kinase binding protein 1)
- MIF (macrophage migration inhibitory factor)
- MMP1 (matrix metallopeptidase 1)
- MTCL1 (microtubule crosslinking factor 1)
- NOP14-AS1 (NOP14 antisense RNA 1)
- NPRL2 (NPR2 like, GATOR1 complex subunit)
- NUP188 (nucleoporin 188)
- PANX1 (pannexin 1)
- PGRMC1 (progesterone receptor membrane component 1)
- PLA2G4A (phospholipase A2 group IVA)
- PLEKHJ1 (pleckstrin homology domain containing J1)
- PRB1 (proline rich protein BstNI subfamily 1)
- PSME2 (proteasome activator subunit 2)
- RBM15B (RNA binding motif protein 15B)
- RBM6 (RNA binding motif protein 6)
- REX1BD (required for excision 1-B domain containing)
- RSRP1 (arginine and serine rich protein 1)
- SLC35F2 (solute carrier family 35 member F2)
- SLC37A4 (solute carrier family 37 member 4)
- STAMBP (STAM binding protein)
- TMEM109 (transmembrane protein 109)
- TPD52L2 (TPD52 like 2)
- UBE2J1 (ubiquitin conjugating enzyme E2 J1)
- UBE2L6 (ubiquitin conjugating enzyme E2 L6)
- VAT1 (vesicle amine transport 1)

Gene list: CPC009 A549 24H-BRD-A75301702-10.0
